Organism: Homo sapiens
Source: Enrichr library Table Mining of CRISPR Studies
Set type: hits from tables of published CRISPR screens

Genes (12):
- BCL2 (BCL2 apoptosis regulator)
- CCNA2 (cyclin A2)
- CCNE1 (cyclin E1)
- CDK2 (cyclin dependent kinase 2)
- CDKN2A (cyclin dependent kinase inhibitor 2A)
- GAPDH (glyceraldehyde-3-phosphate dehydrogenase)
- KDM6A (lysine demethylase 6A)
- KDM6B (lysine demethylase 6B)
- NFKB1 (nuclear factor kappa B subunit 1)
- RB1 (RB transcriptional corepressor 1)
- SENP1 (SUMO specific peptidase 1)
- SUV39H1 (SUV39H1 histone lysine methyltransferase)

Set: Small interfering rnas study sequences, PMC5720660 (Table1)
Study: PMC5720660
